Silenced gene: EIF3K
Species: Homo sapiens
Database: CM4AI KOLF21J CRISPRi Gene Perturbation Atlas, Harmonizome

Up-regulated genes (262):
PSTPIP1, TOGARAM1, BIRC3, TIAL1, DEDD2, NCK1, PFKFB1, RPS6KA2, CYP4A22, FCRL5, GPR26, DDTL, RAD9B, NEIL1, TGFB3, SPMAP2L, TXNRD3, KAZALD1, SERPINC1, ARPC5, IL1R2, XNDC1N, CHD5, LOXHD1, SLC31A2,
BTK, LDLRAD2, PHOX2A, NTSR1, ZBTB32, POC1A, TACSTD2, SELENOK, OPRK1, ELAVL4, OR2AT4, SIX2, FLCN, SLC4A3, TMEM191C, PIGZ, SAP25, EEF1A1, AKNA, ZAN, SLC22A14, VPS51, PROX2, TNNI1, KLRF1,
RAB36, SPTBN5, CYP1B1, OC90, SCMH1, XKRX, ODAD3, VAX2, PRKG2, WDR53, CDK11A, KCTD16, SGF29, SPNS2, FAM110D, GBA3, CXCR4, CIMIP3, CIROZ, RGS4, TENT5B, TRIM55, WDR3, POU2AF1, CAMKMT,
CRLF1, DIO1, ERICH2, OR10A2, KCNJ13, C12orf76, GREB1L, MPV17, ELAVL3, KIF5A, GRM2, C6, TMEM184A, HNF1B, PTGER3, ELMO3, CSF1R, PI15, PTGS2, CHRNB4, MMP10, CALR3, WFDC11, PSMD5, ZGLP1,
PRRX1, SMIM10, KLHDC8A, MYRFL, SLC14A1, KCNIP3, LKAAEAR1, MROH6, GTF2A1L, FLACC1, SMIM22, HIGD2A, TEKT2, OR2AG1, ACOT12, PIGH, FZD9, CD19, FGF18, SAXO5, ADH6, ADCY4, NPPC, CDH22, C5orf58,
OR2A12, RTBDN, STS, SLC15A5, HIGD1A, B3GNT4, ZBTB16, EIF1B, TTLL13, ALDOB, RIPPLY2, BTC, OCM2, FOXD1, SLC36A3, STOML1, SPDYE6, FOXK1, FUT3, DUSP6, MYO1B, EHBP1, CD200R1, SEPTIN12, PRSS36,
NOXO1, GABRR3, XCR1, ZNF93, INPP4A, LAP3, TMEM106B, ANO3, WDR64, EEIG2, TSGA10IP, TMEM176A, TUBA4B, NLRP2, POF1B, SLC17A6, ZPBP, BATF2, GLRB, SLC2A9, MYBPC3, CMTM5, PADI6, SEC16A, C1orf202,
BEST1, SLC37A2, CDH9, SCRG1, SLX1A, UBASH3B, SLC6A3, ZNF492, C17orf75, ALDH3B2, AXDND1, KCNG2, DNMT3B, KCNJ3, TMEM217, CACNA2D1, GPRASP3, SLC38A5, KLHDC1, CLEC3A, THG1L, VTCN1, HPD, PPA2, PCDHGB2,
DEFB131B, APAF1, SAMD11, ACTA1, MS4A1, CTRB1, KIF12, MYADML2, RIN1, ERCC1, DNAH8, ZNF346, LRFN5, BRINP2, GATA1, ZNF555, EIF1, DOK7, ZC3HC1, TAS2R42, ESCO2, NDST4, VSNL1, LRRC73, CLPSL1,
IGFBP7, KHDC1L, LRAT, HMGCLL1, CLUL1, FGF22, GNG2, ART1, GCLM, C9orf43, C1QTNF2, PKDREJ, ACOT1, HES3, IZUMO4, AATF, CCDC184, ANKRD53, IL2RA, PLET1, TFAP2E, GARIN1A, SLC7A14, TAS1R1, DAZL,
LFNG, FSTL5, BEST2, ANAPC2, WNT3, KIF4B, TMC3, TRIM74, CCN3, PMP2, LMOD2, BRD4
